# BRD-K92419424_4-(5-(4-methoxyphenyl)-1,2,4-oxadiazol-3-yl)benzoic acid WFM1.19C_VCAP_6.0_h_10.0_um

Organism: Homo sapiens
Source: Harmonizome dataset LINCS L1000 CMAP Signatures of Differentially Expressed Genes for Small Molecules
Set type: small molecule perturbation
Association: gene-small molecule associations by differential expression of gene following small molecule perturbation
Measurement: gene expression by L1000 assay

Increased expression (23):
- ATF3 (activating transcription factor 3)
- CAV1 (caveolin 1)
- CD93 (CD93 molecule)
- COL6A1 (collagen type VI alpha 1 chain)
- COL6A2 (collagen type VI alpha 2 chain)
- COL6A3 (collagen type VI alpha 3 chain)
- CPE (carboxypeptidase E)
- CYP4B1 (cytochrome P450 family 4 subfamily B member 1)
- EPAS1 (endothelial PAS domain protein 1)
- FAM107A (family with sequence similarity 107 member A)
- G0S2 (G0/G1 switch 2)
- HPGD (15-hydroxyprostaglandin dehydrogenase)
- HTRA1 (HtrA serine peptidase 1)
- IFI16 (interferon gamma inducible protein 16)
- MMP9 (matrix metallopeptidase 9)
- PECAM1 (platelet and endothelial cell adhesion molecule 1)
- PLEKHM1 (pleckstrin homology and RUN domain containing M1)
- RCBTB2 (RCC1 and BTB domain containing protein 2)
- RGS5 (regulator of G protein signaling 5)
- RND3 (Rho family GTPase 3)
- SPARC (secreted protein acidic and cysteine rich)
- SPARCL1 (SPARC like 1)
- VWF (von Willebrand factor)

Decreased expression (17):
- 1060P11.3
- PSMD3 (proteasome 26S subunit, non-ATPase 3)
- PPIG (peptidylprolyl isomerase G)
- ELP1 (elongator acetyltransferase complex subunit 1)
- NME4 (NME/NM23 nucleoside diphosphate kinase 4)
- AKR1C3 (aldo-keto reductase family 1 member C3)
- KYNU (kynureninase)
- HOXC6 (homeobox C6)
- SLC16A3 (solute carrier family 16 member 3)
- TENT5C (terminal nucleotidyltransferase 5C)
- BASP1 (brain abundant membrane attached signal protein 1)
- UGCG (UDP-glucose ceramide glucosyltransferase)
- MSX1 (msh homeobox 1)
- LITAF (lipopolysaccharide induced TNF factor)
- ABHD2 (abhydrolase domain containing 2, acylglycerol lipase)
- NPY (neuropeptide Y)
- ALDH1A1 (aldehyde dehydrogenase 1 family member A1)
